# Dihydroartemisinin_NCI-H1573

Organism: Homo sapiens
Source: Harmonizome dataset Tahoe Therapeutics Tahoe 100M Perturbation Atlas
Set type: drug perturbation
Association: gene-drug perturbation associations by differential expression of gene following drug perturbation
Measurement: gene expression by RNA-seq

Dihydroartemisinin perturbation in NCI-H1573 cell line (Tahoe Therapeutics)

Increased expression (100):
RPL3, MCL1, CAMTA1, MYH9, PLEC, SOD2, DSCAM, GPC5, HNRNPU, TOP1, OGT, RUNX1, GLS2, NABP1, H1-0, ANKRD10, GSK3B, CNOT1, HIVEP2, EEF2, SAMD4A, ZFC3H1, FNIP1, PPP6R3, MYO5B,
SLC6A6, SPAG9, ZC3H11A, SLTM, NPTN, TBC1D22A, KANSL1, PPP2R2C, ADAM17, NPC1, KLC1, OGA, HYOU1, HOOK2, GOLGA3, HSPA8, SLC5A3, KCNMA1, UBR4, SRRM2, SEPTIN10, SLC35F5, FHIP1A, GAK, DDX17,
ATP13A3, ACIN1, PRDM10, PPP1R15A, LINC02210-CRHR1, GIGYF2, USP9X, HAPSTR1, DIDO1, CES1, RPL4, DHX15, ZFAND6, GPATCH2L, ITPRID2, NGLY1, GRB10, YTHDC1, AGO2, UBE2O, TENT5A, PMM2, RLIM, HNRNPC, MAP3K4,
TSC22D2, CYTH1, SPRED2, NDE1, ATG7, EIF4H, PPP1R15B, ABTB2, HNRNPA3, PUM2, SREBF2, KIAA1217, ELL2, SFPQ, RBM19, CASC3, TSPYL2, UBA6, METTL15, FRY, PPFIA1, ARRDC3, ECT2, EEF1A1, MYO1B

Decreased expression (100):
GAPDH EGFR ERO1A TMSB10 MT2A HSP90B1 NDRG1 CAV1 PKM GPRC5A PTMA S100A10 CEACAM6 ACTG1 ENO1 FTL LOC112694756 SEC61G TPT1 CYP24A1 STC1 EGR1 RPLP1 LDHA MYOF
CST3 THSD4 TXNRD1 P4HA1 RPL35A CEACAM5 CALM1 RPS3 FAM13A PABPC1 ASPH LMO7 CAV2 B2M HSP90AA1 RPS25 CXCL8 SEMA3C GRAMD1B ZMYND8 FNDC3B RPS24 PDIA3 PITPNC1 BTG1
FOXP1 RPS6 RPL37A CD55 PDE4D IMMP2L LAMA4 RPL31 BPTF RPS8 IFI6 RPS12 RPLP0 S100A11 RNF213 ANKRD12 KRT7 CPE P4HB IGFBP5 ANXA2 SLC38A1 S100A6 CDCP1 HLA-B
YWHAZ S100A9 YWHAB CSTB IGFBP3 HMGA1 RPS27A COXFA4L3 IER3 CCNI DOCK5 EIF1 CUX1 MT1X EIF2AK2 KMT2E RPL34 AREG NUCKS1 ITGB1 NFKBIA PLOD2 TPI1 KTN1 S100P
